Muscle Hierarchical Clustered Focal GSE154254 4
Homo sapiens, Enrichr library RNAseq Automatic GEO Signatures Human

Study: GSE154254
Set type: genes differentially expressed between conditions of a GEO RNA-seq study

Up-regulated or higher (250):
AASS, AC008522.1, AC084219.2, AC090094.1, AFF4, AGO2, AHNAK, AKAP9, AKT3, AL109923.1, AL513122.2, ALS2, AMOTL1, ANKRD12, ANKRD17, AQR, ARFGEF3, ARHGEF12, ARID1B, ARID2, ARID4B, ARL10, ASAP1, ASAP2, ASH1L,
ASXL2, ATAD2B, ATF7, ATG2B, ATP11A, ATRX, ATXN1L, ATXN7, B3GALNT2, BAZ2A, BAZ2B, BDP1, BIRC6, BLTP1, BOD1L1, BPTF, BRD10, BTAF1, BTBD7, CAMSAP2, CCDC186, CCDC88A, CDK12, CEP170, CEP350,
CHD1, CHD6, CHD9, CICP16, CLCN5, CNOT1, COL5A2, CPEB4, CPED1, CPLANE1, CRYBG3, CTD-2192J16.17, DDI2, DDX21, DICER1, DIP2B, DMXL1, DOCK9, EBLN2, EDEM3, EFR3A, EIF4G3, EP300, EP400, ERC1,
FAM13B, FAT1, FER, FLG, FRYL, GNL3L, GPATCH8, GTF2I, HEATR1, HEATR5B, HECTD1, HECTD4, HELZ, HERC1, HERC2, HIP1, HIPK1, HIPK2, HIPK3, HIVEP1, HIVEP2, HOOK3, HUWE1, HYCC1, IGF2R,
IREB2, ITPRID2, ITSN2, JMJD1C, KAT6A, KAT6B, KBTBD11-OT1, KDM5A, KIAA1328, KIAA1549, KIDINS220, KIF1B, KMT2A, KMT2C, KMT2D, KMT2E, LAMA2, LAMC1, LPP, LRBA, LRP6, LSM12P1, LUZP1, LYST, MACF1,
MAPK6, MED1, MED12, MED13, MED13L, MFAP3, MIB1, MIPOL1, MPDZ, MRTFB, MTMR9, MUSK, MYCBP2, MYLK, MYO9A, NAV1, NAV2, NAV3, NBPF1, NBPF19, NCOA3, NCR3LG1, NF1, NFAT5, NIN,
NIPBL, NKTR, NOTCH2, NR2C2, NSD1, NUP153, OGT, OR2C3, OTUD4, PAG1, PANK3, PARD3B, PBRM1, PCNX1, PEAK1, PFN1P2, PLEKHM3, PRKDC, PRP4K, PRRC2C, PRUNE2, PTPN11, PTPRG, PUM1, QKI,
RAB11FIP1P1, RASAL2, RBM12B, RC3H2, REV3L, RNF169, RP11-231C18.3, RP11-274B21.1, RP11-438J1.1, RP11-458D21.5, RP11-463D19.2, RP11-474D14.2, RP11-529K1.3, RP11-717K11.2, RPAP2, SCAF11, SECISBP2L, SETD5, SETX, SLC12A6, SLC2A3P1, SLC6A6, SLC7A6, SMARCC2, SMC1A,
SMG1, SP1, SPARC, SPTBN1, SRCAP, STAG2, TACC1, TANC1, TAOK1, TASOR2, TBCEL, TCAF1P1, TEAD1, TET1, TET2, TET3, TJP1, TNRC6A, TOGARAM1, TRAPPC10, TRIO, TRRAP, UBR1, UBR4, UBR5,
USF3, USP32, USP53, UTRN, VPS13B, VPS13C, WDFY3, WNK1, WWC2, ZBED6, ZBTB38, ZC3H13, ZDBF2, ZEB1, ZEB2, ZFHX4, ZKSCAN1, ZKSCAN8, ZNF106, ZNF236, ZNF292, ZNF318, ZNF462, ZNF618, ZSWIM6

Down-regulated or lower (250):
CDRT4, PGLS, ATP6V1F, NINJ1, OVCA2, RPL31, UQCR11, GUK1, RP11-756A22.7, TMEM219, MRPL12, COX7C, FDX2, FDXR, MRPL40, UQCC2, SELENOM, APRT, RP11-34P13.15, ATP5F1E, RPL13A, NENF, PYM1, COPS9, CD320,
NSUN5P2, C1orf122, SAT2, RPS26, GMPPA, AC008074.1, VKORC1, MDK, TFPT, UBL7, RPS12, VIM, MSRB2, RPS21, C11orf98, COMMD6, NDUFS3, RP11-641D5.1, RPL34, SNRPD2, TXNDC17, COX5A, CIB1, GAMT, NR2F6,
S100A6, RPL38, DYNLRB1, JTB, ATP5ME, DDT, PRDX2, RPS10, SMIM29, PSMB10, COMMD4, HOXB6, ZNF580, NOP10, MRPL36, IAH1, RPP21, UBL5, CST3, BRMS1, EIF3K, CISD3, NDUFA8, SLC33A2, NDUFS6,
HSPBP1, RPS15A, POLR2J, RPS17, ZNHIT1, SWI5, ATP5MJ, NSMCE1, NAA10, NDUFB11, PSMD4, RPS25, SPR, DCXR, RPS19, COX5B, DGUOK, EDF1, RPS28, COA3, SPAG7, POLE4, MRPS24, EBP, SSR4,
POLR2F, IGFBP6, DGCR6L, COX14, GNPTG, LAGE3, AKR7A2, RPL27A, SERF2, NME2, RPS18, RNF181, GABARAP, AL513523.1, MZT2A, MRPS34, NAGPA, RAB34, AC004057.1, EXOSC4, HCFC1R1, CHMP4A, NPC2, PMM1, LAMTOR4,
NELFE, C12orf57, FTH1, TMEM256, NDUFA2, GPX4, RPS11, COX6B1, RPL17, ADIRF, KRTCAP2, STX10, DHRS4L2, RPS19BP1, TOMM7, RPL36A, ECHS1, RPP25L, RPL36AL, LAMTOR2, TXN2, RPL21, AC104534.3, RPLP0, MT2A,
CHMP2A, RPL39, AIP, FAU, MRPS21, ZACN, BLVRB, AL513523.2, CCDC107, CUEDC2, AC066615.1, RPL11, AP003419.11, RPS9, MTND1P23, TRIR, NDUFB9, CNPY2, IRF3, RPL30, PHPT1, RP11-434D12.1, MRPL24, RPL28, MRPL53,
TMED1, RPL32, NAXE, MT1E, RPL19, NDUFB2, HINT2, RPL41, HDHD3, UQCRQ, CLDN22, RP11-309L24.6, NDUFA7, MAP1LC3A, NDUFB10, RABEP2, BSCL2, MPG, LRRC75A, IFI27L2, ISLR, RPL37, COX4I1, TSR3, RPS14,
RFXANK, S100A13, MRPL28, RPL24, PSMB7, UQCRB, CAVIN3, CYBA, STUB1, TCEA2, TCHP, TREX1, RPS27, RPS20, PLP2, SMIM26, RPL13, TOMM6, CUTA, RPS27A, BUD31, HMG20B, ARL2, RPS29, UROD,
PRDX5, BLOC1S1, PFDN5, ACY1, ZFAND2B, BRI3, LMAN2, RPL36, PNKD, ATP5MC2, GADD45GIP1, BACC1, METTL26, AC110615.1, CHCHD2, RPLP2, RPL37A, GET4, DPM2, RPL35A, ATP5PD, CCS, POLR2I, PTRHD1, UBA52
